Organism: Homo sapiens
Source: Harmonizome dataset LINCS L1000 CMAP Signatures of Differentially Expressed Genes for Small Molecules
Set type: small molecule perturbation
Association: gene-small molecule associations by differential expression of gene following small molecule perturbation
Measurement: gene expression by L1000 assay

Increased expression (81):
1060P11.3, ASNS, ATF3, ATP2B1, BNIP3L, BTG1, CCL20, CCN1, CCNG2, CD36, CERS6, CTTN, CXCL1, CXCL8, DUSP1, EGR1, EGR3, ERO1A, FOLR1, FOSB, FOXO3, GAB2, GLUL, H1-0, HBEGF,
HCAR3, HK2, HMOX1, HNRNPD, IER3, IGF1R, IL6, INSIG1, ITGA5, JUN, JUND, KDM3A, KLF2, KLF4, KLF6, KLHL24, KRT14, KRT17, LAMP3, MAFF, MYO1B, NDRG1, NEAT1, NFIL3, NPC1,
NR4A1, NR4A2, OGT, PER1, PGK1, PLEC, PLOD2, PMAIP1, PNKP, PPP1R15A, PTGS2, RHOB, S100A7, SERPINB2, SERPINE1, SLC1A3, SLC25A36, SLC75A1, STC1, TAF1D, THBS1, TIPARP, TLK2, TNFAIP3, TRA2A,
TREM1, TRIB1, TSC22D1, TSC22D3, VEGFA, ZFP36

Decreased expression (70):
FANCF PLCL2 AGR2 TRD IGKV1-5 HPGD SERPINB6 GABRP IGLV3-19 PLN ANXA4 PRORP LRRC17 NLRP2 SERPINB9 LEFTY1 PSIP1 GPRC5B TXNDC9 PLEKHA5 MAP2K6 SRGN NACC2 CBR3 PDXK
KRT7 DHRS11 NRIP1 UMPS ID2 IGHM IGKV4-1 RARRES1 POLE2 KRT18 IMP3 ST6GAL1 TNFAIP2 OLFM4 ADGRG2 SPTSSA IGHD IGL SKIC8 HSD17B11 MID1 PON2 JCHAIN ID3 CEP68
HOXA5 RRS1 MS4A6A CAMK2N1 RRP1B UGT2B17 ADO HES1 HOPX RGS2 RBP1 CDH1 ID1 CDC20 HOXB2 IGLJ3 NDN LGALS1 FBLN1 SCNN1A

Set: BRD-K58214070_N-{3-[(2-Chloro-acetyl)-(4-nitro-phenyl)-amino]-propyl}-2,2,2-trifluoro-acetamide_A549_6.0_h_10.0_um
